Organism: Homo sapiens
Source: Enrichr library LINCS L1000 Chem Pert
Set type: genes differentially expressed after treatment with a drug or compound
Resource: https://clue.io/

Up-regulated or higher (25):
- ACSM1 (acyl-CoA synthetase medium chain family member 1)
- ALG8 (ALG8 alpha-1,3-glucosyltransferase)
- AMDHD2 (amidohydrolase domain containing 2)
- APMAP (adipocyte plasma membrane associated protein)
- BTF3P11 (basic transcription factor 3 pseudogene 11)
- CCNC (cyclin C)
- CCND2 (cyclin D2)
- CD33 (CD33 molecule)
- CHML (CHM like Rab escort protein)
- CUL9 (cullin 9)
- DAG1 (dystroglycan 1)
- GNAI3 (G protein subunit alpha i3)
- GOLGA1 (golgin A1)
- IGFBP1 (insulin like growth factor binding protein 1)
- IGFBP2 (insulin like growth factor binding protein 2)
- IMPG1 (interphotoreceptor matrix proteoglycan 1)
- ISG20 (interferon stimulated exonuclease gene 20)
- KLK10 (kallikrein related peptidase 10)
- MEAK7 (MTOR associated protein MEAK7)
- MLN (motilin)
- SMC3 (structural maintenance of chromosomes 3)
- SNAP25 (synaptosome associated protein 25)
- UTP14A (UTP14A small subunit processome component)
- WNT7A (Wnt family member 7A)
- WSB2 (WD repeat and SOCS box containing 2)

Down-regulated or lower (62):
COL16A1, AKR1C1, G6PC2, GZMK, GABRR2, SGF29, ZSCAN16, DCAF8, LOC644450, CPNE6, PHKB, ADM, BICD2, GPAA1, FUBP1, RAC2, CTDSP1, ARID4B, ARHGAP15, RFX5, ATP5PD, PCM1, CRHR2, CGGBP1, ATXN10,
ZYX, CCL5, BNC2, ZSCAN12, PDE4DIP, EHMT1, FDFT1, EHD1, ERAP1, ARHGAP25, BBS7, NFX1, ZZEF1, ARHGEF7, ARTN, LILRB3, NUDT7, CHEK1, EMC7, FBLN1, TSPAN3, AURKA, COL19A1, CTDP1, CLDN7,
GAR1, DCAF6, ADAM18, CMKLR1, GLRX, AQP1, FFAR2, ZNF287, ERG, LEPR, QTGAL, SMNDC1

Gene list: CPC008 HCC515 6H-ncgc00165193-01-10.0
